Organism: Homo sapiens
Source: Enrichr library LINCS L1000 Chem Pert
Set type: genes differentially expressed after treatment with a drug or compound
Resource: https://clue.io/

Up-regulated or higher (208):
CLEC16A, PTPRC, ALAS1, GALR2, VWA7, ALDH1B1, C21orf91, ACTN2, CCDC144A, CALCRL, MCOLN1, PATJ, ALDH7A1, BNIP3, RELB, CCNA2, TRIM2, KAT2B, GNAT1, NOTCH1, ALDOB, GADD45A, IRS1, STK10, HMOX2,
ANKRA2, FKBP3, HLA-C, CDKN2A, ASAP3, ARF3, CASQ2, DRD1, IKBKB, GZMK, CRH, COL1A1, CST8, BIRC2, DDX52, EDEM3, ATAD2, FGF8, APRT, BAX, ALCAM, ZNF586, ARHGAP28, CCNA1, FOXO4,
TAF7L, FHOD3, ATP6V0A1, CFH, ETV2, MELK, CYP51A1, CLDN15, DNAH3, EXOG, FAH, SLC17A7, MZF1, SDHAF3, AKR1C2, LINC00588, MIA2, SLC75A1, FBXO24, DUSP1, COPS8, IGHM, C6orf62, AKAP1, ATXN2L,
FOXN3, DDX42, H2AX, COL4A3, HTR5A, AIRIM, CPN2, CA5BP1, VCAM1, REX1BD, NPY, HLA-F-AS1, CDC16, MPIG6B, POU3F2, CELSR3, HSP90AA1, CTBP1, AQP4, ATP6V0A2, KIT, ASCC3, CDC20, CCDC59, BAIAP2,
DPT, ARIH1, DST, ACOX1, TEF, ACADL, ACLY, COL18A1, DCLK1, ANGPTL4, FLAD1, TEDC2, ASGR2, BEST2, HERC6, GAB2, CUL4B, AURKB, ZNF451, AKAP10, FAM182B, RAB3GAP2, GNAI3, RIPOR1, LAMA3,
TM9SF3, BMP10, NEU2, APOE, PRCP, CAMK2B, BFSP2, CAPZB, COPS7B, ATP6V1D, EXOC7, DNMT3L, CAT, PLS1, ARHGDIA, ADH5, EPOR, COCH, CNOT8, DNASE1L3, BHMT2, ENSA, APBA1, GTF2H3, FOXC2,
ADAMTS3, ISOC1, PROS1, CEP68, EMG1, MACROH2A1, ANXA11, DGCR8, ELK1, FOSL2, COPE, DLEC1, APAF1, HSPH1, TAF9B, C1orf35, HOMER3, ZNF593, DKK3, DECR2, CAPN9, CACNA1D, NRG1, CD3E, CTNNA1,
SLC14A2, DMTN, ANGPTL2, AOC3, APBB2, FSHB, POGLUT2, CREG1, CRISP1, GK, DMWD, C9ORF38, MAP3K4, BABAM2, PAX8, PAGR1, PLPBP, PPIG, BICC1, GHR, ATF5, ITFG1, ARHGAP11A, CA12, CPNE6,
CLU, FBXL14, DHRS12, ACKR4, APOC4, NSG2, ANXA7, JAG2

Down-regulated or lower (169):
DLGAP4, IL16, ADAM11, DSP, NRAS, DAXX, FAM153A, ADD3, FBXL5, NUSAP1, B3GALT1, BBIP1, ARHGAP44, FAM171A1, NOS3, FGFR2, HS6ST1, MST1R, DCAF8, ERLIN1, CASP3, COA1, CSPG5, CCDC88A, KRTAP2-4,
GNG11, KHDC4, CLIP1, ZNF365, SMNDC1, TMCO1, LPGAT1, MACF1, BMP4, ACTR5, NOC2L, CUL9, GDI2, ZNF232, GHITM, FXYD7, TSPAN3, OR1A1, AASDHPPT, UBE2L6, G3BP1, DNAJC6, GABRA4, ACKR1, GOSR2,
GOLPH3, CMKLR1, CDKN1C, RPAP1, SH3BP5, ARHGAP25, CRYZ, ATP5MG, CBS, AKR1C1, IDH2, DNM2, NRP2, EXOSC4, METRN, FAM234B, EIF2AK1, HFE, JMJD6, ECD, GNPDA1, CROCC, KCND3, ELK4, RAC2,
DEGS1, GPAA1, LOC100170939, EML3, BIN1, EPHA3, NPRL2, FGA, TUBB6, KRT4, HINT1, RBM6, RESF1, GLUD2, LIPA, GPR137, BAHCC1, FBXO28, AHSP, ADCY1, METTL4, IFNA2, FAM149B1, CRIM1, RAB3GAP1,
TCERG1, CLDN7, CALY, DPYSL3, DCLK2, HILPDA, ADM, NIPSNAP1, RFX5, CD6, EPO, CDK5RAP3, CHD3, GABRR2, SGF29, TIAM1, SPTAN1, BRD3, FKBP1A, CACNA1I, FBXO42, USP14, STAT5B, OR7C1, MPP3,
PCM1, H3C8, CISD1, FHL2, CCL18, FEV, GFPT1, EPHA4, RPN1, FAM32A, CDC42EP2, DPH5, PSMD10, CDV3, PRR15L, DMAC2L, ZNF148, DDX3X, ATP6V1C1, CYTH1, GPR25, CBX3, EXOSC2, DPP4, DNAJC4,
ALX3, GTF2H5, ASGR1, PPM1H, CHL1, ATG2A, CEP43, DIP2C, FDFT1, HSD17B11, BECN1, MNAT1, CASKIN2, RECK, CEP57, ACTR2, ASMT, PRDX6, BAZ2A

Set: CPC006 HT29 6H-trichostatin a-10.0
